# flunixin

Organism: Homo sapiens
Source: DSigDB
Evidence: expression signature from Connectivity Map microarrays

Down in HL60 cells (237):
NNT, UBE3B, ERF, IDE, PIAS4, UBE2B, OGFOD3, HMOX2, CDC37L1, NME3, GATD3, LARP4B, RPL17, SKIC3, PUDP, MBNL1, PRUNE1, RRN3, CDK9, HACD3, SPEN, RRN3P1, EMC1, RFX5, MTPAP,
LAMP5, VPS54, TNPO2, SDF2L1, TSEN2, KRIT1, ITGA4, ITPR1, TMEM50B, UBE2N, UPF3A, TSN, DDX3X, UBFD1, ATP6V1A, PREPL, BCL11A, SLC39A6, POLE2, PIGB, GRK6, RAN, STK38L, API5, EIF4E,
ANAPC5, TPD52, DNPH1, ACTR2, SDHC, RAB11A, CCNE2, SNORD58B, MIA3, ARL1, SCLY, TBL1XR1, GRK2, SLC35F6, SUCLA2, TTC27, MED21, POT1, TMOD1, PNO1, SEC23IP, TWNK, ZNHIT6, CHUK, NASP,
YTHDC2, HS2ST1, TOR1AIP1, ATF7IP, MRM2, DHX29, MAGT1, GEMIN2, NCBP3, ANP32E, LIAS, PRPS1, SRSF10, TUSC2, CENPE, EXOC5, HIBCH, CSTF2T, METTL13, KIF2A, SENP3-EIF4A1, CASD1, GTF3C3, ALDH5A1, TM9SF1,
LDAH, CAMKK2, ATP6AP2, RNF10, NET1, HSPH1, SNORD58A, BICD2, WDR55, HSPA1B, PEX3, CD46, LARP4, EIF5A, ELP5, NARS2, PRKAR1A, CEP55, CCDC47, CEP70, NRAS, SNORD58C, NAPA, PPP3R1, CREBZF,
RANGAP1, PRMT3, DPAGT1, STIP1, DCAF11, SLC7A6, USP10, MTF2, GCDH, TSTD2, MEIS2, PLPBP, TMEM135, PIGC, DLEU2, FARS2, ATG5, CIAPIN1, SLC29A1, AREL1, SENP3, CCNB1, POLR2D, NUP98, ABRAXAS2,
CLCN3, RABGGTB, TYW2, CTPS2, FASTKD2, LOC100505991, NUP50, EIF4EBP2, NFAT5, TRAM1, NXT2, MCM4, DDX10, PAPOLA, GAPVD1, ADSS2, CDC27, ISOC1, H2AZ2, GDE1, NUP155, RRN3P2, SYNGR2, DNAJB1, DCTN5,
FECH, SLF2, GMFB, KPNA1, CHEK2, TMPO, UBE2G2, MACROH2A1, TRRAP, MAT2A, BAG2, ZBED4, DMAC2L, MFNG, COMMD10, RFC3, CGGBP1, TFAM, NF1, EEF1E1, DNAJB6, SLC16A3, TGFBRAP1, UBXN4, UBE2K,
PALM2AKAP2, RPL17-C18orf32, EPRS1, LMAN1, MTFR1, HGF, PSAT1, CALU, GMCL1, CCR2, PAIP1, RANBP3, ZNF518A, FUS, DLEU2L, CEP76, ATXN10, FXR1, SRSF1, BRD9, BLMH, CENPA, ALG6, TUBGCP4, CLPTM1,
TOR1A, NIPBL, CSNK2A1, COPS7A, TAF12, PKP4, RLIG1, HSPA1A, PRP4K, ERLIN1, TIMM44, NCAPH

Up in HL60 cells (133):
- GAGE1 (G antigen 1)
- GRIA3 (glutamate ionotropic receptor AMPA type subunit 3)
- GUSBP3 (GUSB pseudogene 3)
- GAGE12I (G antigen 12I)
- ADRA1D (adrenoceptor alpha 1D)
- GAGE2C (G antigen 2C)
- UTP14A (UTP14A small subunit processome component)
- GUSBP15 (GUSB pseudogene 15)
- SLC6A1 (solute carrier family 6 member 1)
- GAGE2D (G antigen 2D)
- TRO (trophinin)
- FBXW10B (F-box and WD repeat domain containing 10B)
- GAGE6 (G antigen 6)
- GAGE2A (G antigen 2A)
- GAGE2B (G antigen 2B)
- SMA4
- WIPI1 (WD repeat domain, phosphoinositide interacting 1)
- RNASE1 (ribonuclease A family member 1, pancreatic)
- ZNF440 (zinc finger protein 440)
- PLCB1 (phospholipase C beta 1)
- TIMM17A (translocase of inner mitochondrial membrane 17A)
- OPRPN (opiorphin prepropeptide)
- CST1 (cystatin SN)
- GAGE12G (G antigen 12G)
- GAGE12E (G antigen 12E)
- SPATA1 (spermatogenesis associated 1)
- SPAG8 (sperm associated antigen 8)
- GABBR2 (gamma-aminobutyric acid type B receptor subunit 2)
- STATH (statherin)
- EEA1 (early endosome antigen 1)
- SCAND2P (SCAN domain containing 2 pseudogene)
- TNP2 (transition protein 2)
- GAGE12H (G antigen 12H)
- ABCB6 (ATP binding cassette subfamily B member 6 (LAN blood group))
- AZGP1 (alpha-2-glycoprotein 1, zinc-binding)
- CD1D (CD1d molecule)
- GAGE2E (G antigen 2E)
- CDH6 (cadherin 6)
- IL1RN (interleukin 1 receptor antagonist)
- KRT81 (keratin 81)
- GAGE7 (G antigen 7)
- FLT3LG (fms related receptor tyrosine kinase 3 ligand)
- CC2D1A (coiled-coil and C2 domain containing 1A)
- POLH (DNA polymerase eta)
- MAGI2 (membrane associated guanylate kinase, WW and PDZ domain containing 2)
- SIX3 (SIX homeobox 3)
- PRB1 (proline rich protein BstNI subfamily 1)
- MIR622 (microRNA 622)
- PBRM1 (polybromo 1)
- PRB3 (proline rich protein BstNI subfamily 3)
- SPTLC3 (serine palmitoyltransferase long chain base subunit 3)
- PRB4 (proline rich protein BstNI subfamily 4)
- SPRR2B (small proline rich protein 2B)
- POLR3G (RNA polymerase III subunit G)
- KCNG1 (potassium voltage-gated channel modifier subfamily G member 1)
- ALDH6A1 (aldehyde dehydrogenase 6 family member A1)
- PLIN2 (perilipin 2)
- AKAP5 (A-kinase anchoring protein 5)
- ITGA3 (integrin subunit alpha 3)
- TSSK2 (testis specific serine kinase 2)
- CPN2 (carboxypeptidase N subunit 2)
- HMGB3P30 (high mobility group box 3 pseudogene 30)
- GAGE12F (G antigen 12F)
- ADAMTS2 (ADAM metallopeptidase with thrombospondin type 1 motif 2)
- RPL38 (ribosomal protein L38)
- BCL2L1 (BCL2 like 1)
- GAGE12C (G antigen 12C)
- GAGE5 (G antigen 5)
- TFAP2A (transcription factor AP-2 alpha)
- LOC57399
- GAGE12D (G antigen 12D)
- EVI5 (ecotropic viral integration site 5)
- ZNF385D (zinc finger protein 385D)
- GAGE12J (G antigen 12J)
- GAGE8 (G antigen 8)
- CEACAM7 (CEA cell adhesion molecule 7)
- KRT18P50 (keratin 18 pseudogene 50)
- SLC6A8 (solute carrier family 6 member 8)
- SLC11A1 (solute carrier family 11 member 1)
- PBOV1 (prostate and breast cancer overexpressed 1)
- PPP1R3A (protein phosphatase 1 regulatory subunit 3A)
- ERG28 (ergosterol biosynthesis 28 homolog)
- SLC2A3 (solute carrier family 2 member 3)
- SIX1 (SIX homeobox 1)
- MUC5B (mucin 5B, oligomeric mucus/gel-forming)
- ABO (ABO, alpha 1-3-N-acetylgalactosaminyltransferase and alpha 1-3-galactosyltransferase)
- ARHGAP28 (Rho GTPase activating protein 28)
- TF (transferrin)
- CLDN3 (claudin 3)
- SPRR1A (small proline rich protein 1A)
- DMP1 (dentin matrix acidic phosphoprotein 1)
- DNAJB12 (DnaJ heat shock protein family (Hsp40) member B12)
- SLC12A8 (solute carrier family 12 member 8)
- SMR3A (submaxillary gland androgen regulated protein 3A)
- FCGR2B (Fc gamma receptor IIb)
- ONECUT2 (one cut homeobox 2)
- BDNF (brain derived neurotrophic factor)
- RPS11 (ribosomal protein S11)
- KYNU (kynureninase)
- ZNF749 (zinc finger protein 749)
- OAS1 (2'-5'-oligoadenylate synthetase 1)
- PAX8 (paired box 8)
- APOD (apolipoprotein D)
- XCL2 (X-C motif chemokine ligand 2)
- ALDOC (aldolase, fructose-bisphosphate C)
- RPL37A (ribosomal protein L37a)
- GTPBP4 (GTP binding protein 4)
- GUSBP9 (GUSB pseudogene 9)
- LINC00328 (long independently transcribed non-coding RNA 328)
- PDAP1 (PDGFA associated protein 1)
- GAGE3
- PTGER3 (prostaglandin E receptor 3)
- ZNF44 (zinc finger protein 44)
- PPARD (peroxisome proliferator activated receptor delta)
- PHF2 (PHD finger protein 2)
- CSN3 (casein kappa)
- LOC101060181
- NRG1 (neuregulin 1)
- KCND3 (potassium voltage-gated channel subfamily D member 3)
- LYVE1 (lymphatic vessel endothelial hyaluronan receptor 1)
- METTL5 (methyltransferase 5, N6-adenosine)
- LAMB4 (laminin subunit beta 4)
- SSX1 (SSX family member 1)
- HABP4 (hyaluronan binding protein 4)
- XCL1 (X-C motif chemokine ligand 1)
- FHL1 (four and a half LIM domains 1)
- HAB1
- GAGE4 (G antigen 4)
- RPL27A (ribosomal protein L27a)
- GRM8 (glutamate metabotropic receptor 8)
- NF2 (NF2, moesin-ezrin-radixin like (MERLIN) tumor suppressor)
- IFT74 (intraflagellar transport 74)
- EPHB1 (EPH receptor B1)

Down in MCF7 cells (1):
- LINC00273 (long independently transcribed non-coding RNA 273)

Down in PC3 cells (5):
MET, ZNF652, GNL3L, LINC00273, GINS4
